BEX5
Homo sapiens, CM4AI KOLF21J CRISPRi Gene Perturbation Atlas, Harmonizome

Up-regulated genes (225):
ACOT12, ADAMDEC1, ADIRF, ADRB1, AJM1, ANKRD22, AP3S1, APOBEC4, APOF, ARHGEF40, ARRDC4, ARSH, ASB9, ATP13A5, B3GNT6, BHLHA9, BMP8B, BPIFB1, C1orf232, C1QTNF9B, C22orf39, C2CD5, C5orf58, C8orf74, CAMK2B,
CARNS1, CCNC, CCT4, CD68, CD8B2, CDKN2B, CEACAM8, CEBPE, CENPT, CER1, CFAP100, CGB7, CHID1, CHRDL2, CLASP2, COL25A1, CSF1R, CSF3R, CTNNAL1, CTXND1, CXCL2, CYP26B1, DCTN3, DDX25, DIPK2A,
DMRT1, DNAJC22, DPCD, DUOX2, ECT2, EDN1, EMP1, ENO2, EPHA7, ERAP2, ERICH6B, ERVV-1, FAM25G, FAM90A1, FGFBP1, FITM1, GAB1, GABRA6, GALR3, GATA4, GDPGP1, GK3, GLOD5, GLUD2, GMNC,
GOLGA8T, GPHB5, GPRC5D, GPT, GTSF1, H2BC3, H2BW1, H4C9, HEPACAM, HKDC1, HLA-DQA1, HOOK3, HR, IGF2R, IL17B, IL19, IL36G, INTS6, IQCF1, ITGAM, KCNA7, KCNE5, KCNJ16, KCNN4, KCNU1,
KCTD11, KCTD2, KRT20, KRT86, LOC124901449, LRRCC1, LRRTM2, LTB4R2, LTK, LY6L, MAGEA2B, MEP1A, MKLN1, MMAB, MOGAT3, MRC1, MS4A13, MUCL3, MYF5, NAA11, NAA40, NAT2, NDUFS6, NOG, NOTUM,
NRGN, NRIP1, NSL1, NTRK1, NTSR2, NUP43, NXPE4, OR51M1, OR5A1, P2RX2, PAGE4, PCDHA3, PIK3R2, PLCZ1, PMP2, PNCK, PNMT, POU3F3, PPP1R3A, PPP1R3F, PRB1, PRDM6, PRF1, PRIMPOL, PRTN3,
PTGDR, PTGER1, PTH, PTP4A1, RAB11FIP1, RBM12, RBM19, RBM23, RBM38, RGS21, RIN3, RNF170, RORC, RRAD, SAFB2, SCN3A, SCPPPQ1, SEC14L3, SELENOS, SERPINB2, SH3BGRL3, SHMT1, SIGLEC1, SKOR2, SLC13A5,
SLC15A1, SLC22A14, SLC22A16, SLC26A4, SLC31A2, SLC34A1, SLC36A2, SLC6A13, SLCO1B1, SLFN11, SMPD1, SP2, SPACA5, SPACA7, SPINT4, SPMAP2L, SPMIP7, SRPX2, SSTR1, ST7, STAT2, STPG3, SYNE3, SYNGR4, TAF1,
TAF9B, TBATA, TBX20, TGM3, THSD1, TLX2, TM4SF1, TPTE, TRH, TRIM29, UCP2, UGT2A1, ULBP1, URAD, USP17L7, USP27X, UTS2R, VCX3B, VGLL4, WDR38, ZC2HC1C, ZC3H11D, ZFYVE19, ZNF189, ZNF341
